Organism: Homo sapiens
Source: Enrichr library LINCS L1000 Chem Pert
Set type: genes differentially expressed after treatment with a drug or compound
Resource: https://clue.io/

Up-regulated or higher (96):
ADCY9 EPOR ADH5 CBFA2T2 IDUA CNOT8 CCNA2 DHX38 SMC1A BATF CAPN9 PLS1 DHRS12 CEP72 FRMPD1 FAM53C IL1R1 ABL1 ADAM28 C2CD5 SLC14A2 DLGAP1 CA12 PWP1 DSG2
CCL25 EP400 C5 AKR1C3 CACNA1D SORBS3 ERG CNOT3 CCR9 PGAM1 CDH3 SNCA CASKIN2 NSUN5 DHX9 CBLL1 NAXD CDC20 RPS6KB1 P2RY2 NPHP4 DLGAP4 COL1A1 ADRA2B ALDH7A1
ABI2 IFI44L CA14 CACYBP CFAP45 COPS8 PGGHG PROS1 ALMS1 DMWD TANC2 DENR HIGD1B BIRC2 ARHGAP28 AAK1 CYP51A1 STX1A CLEC4A GNAI2 NPAS1 JUN PKLR C1orf35 CEP76
CLCN7 CGREF1 ARIH1 BMP10 CRISP1 APOE ASRGL1 KCNQ2 CAPN10 CXCL11 EDA ALOX5AP MAPKBP1 NOTCH1 CLPX CCDC144A GNAI3 CXCL10 PLXDC1 TRIM13 APBA1

Down-regulated or lower (26):
- TRIB1 (tribbles pseudokinase 1)
- TUBB6 (tubulin beta 6 class V)
- GDI2 (GDP dissociation inhibitor 2)
- NRAS (NRAS proto-oncogene, GTPase)
- BBS4 (Bardet-Biedl syndrome 4)
- ARHGAP25 (Rho GTPase activating protein 25)
- AGFG2 (ArfGAP with FG repeats 2)
- G3BP1 (G3BP stress granule assembly factor 1)
- DPP6 (dipeptidyl peptidase like 6)
- AURKA (aurora kinase A)
- DSCC1 (DNA replication and sister chromatid cohesion 1)
- EED (embryonic ectoderm development)
- NOS3 (nitric oxide synthase 3)
- BHLHE41 (basic helix-loop-helix family member e41)
- ARNT (aryl hydrocarbon receptor nuclear translocator)
- CLPTM1 (CLPTM1 regulator of GABA type A receptor forward trafficking)
- FKBP1A (FKBP prolyl isomerase 1A)
- FBN1 (fibrillin 1)
- PPP1R17 (protein phosphatase 1 regulatory subunit 17)
- ACKR1 (atypical chemokine receptor 1 (Duffy blood group))
- MTCL1 (microtubule crosslinking factor 1)
- NCK2 (NCK adaptor protein 2)
- LRRC15 (leucine rich repeat containing 15)
- GOLPH3 (golgi phosphoprotein 3)
- TMEM248 (transmembrane protein 248)
- LPGAT1 (lysophosphatidylglycerol acyltransferase 1)

Gene set: CPC006 HT29 6H-perhexiline maleate-10.0
